Organism: Mus musculus (genes given as human orthologs)
Source: ChEA3 benchmark signatures
Content: genes that go down after a single transcription factor is knocked out, knocked down or overexpressed (GEO study)

Genes (314):
AAMDC, ABCC3, ABCG2, ABHD17A, ACP5, ACSL5, ACTA2, ACTB, ACTG1, ACTG2, ACTN4, ADA, AGR2, AKR1A1, ALDH1A1, ALDOA, ANXA4, AOC1, APOB, APOC2, APOC3, ARF1, ARFGEF1, ARPC3, ARPC5,
ASPA, ATP5F1A, ATP5F1B, ATP5F1C, ATP5F1D, ATP5F1E, ATP5MC1, ATP5MC3, ATP5MF, ATP5MK, ATP5PB, ATP5PD, ATP5PF, ATP5PO, AZIN1, B2M, B4GALNT2, BANF1, BSG, CALR, CAPZA1, CASP6, CASP7, CD74, CDC42,
CDH17, CDK2AP2, CDKN2B, CEACAM1, CFL1, CGREF1, CHCHD10, CHCHD2, CHMP5, CHORDC1, CIB1, CKB, CKMT1A, CLCA3P, CLCA4, CLDN15, CLDN3, CLK1, CLRN3, CLTA, COL3A1, CORO1B, COX14, COX20, COX5A,
COX5B, COX6A1, COX6B1, COX7A2, COXFA4, CPS1, CRELD2, CRIP1, CS, CTNNA1, CTNNB1, CTSC, CTSZ, CYB5A, CYC1, CYCS, CYSTM1, DAD1, DDC, DEFA4, DHRS11, DNASE1, DSTN, DUSP6, DYNLL1,
EEF1G, EIF4A1, EIF4H, EIF5A, EMC2, ENTPD5, EPCAM, ESD, FABP6, FAM151A, FAM3B, FBLN1, FCGBP, FOS, FTH1, GABARAP, GAPDH, GGT1, GIP, GKN1, GKN2, GNB2, GNG5, GPD2, GPX1,
GPX2, GRINA, GSTK1, GSTM3, GSTP1, GSTT1, H1-2, H2BC13, H2BC4, H3-3A, HEXA, HIGD2A, HKDC1, HNRNPA2B1, HNRNPA3, HSBP1, HSP90AA1, HSP90B1, HSPA5, HSPD1, IFI30, IFIT1, IFITM2, IRF1, JCHAIN,
JPT1, KCNE3, KDELR1, KDELR2, KRT19, KRT20, KRT8, LAPTM4A, LCT, LDHA, LEAP2, LGALS2, LGALS9, LYPD8, MANF, MAOA, MDH1, MDH2, MGST2, MICOS10, MIEN1, MISP, MORF4L2, MTARC2, MUC13,
MYL6, MYL9, MYLK, NADK, NDUFA1, NDUFA11, NDUFA13, NDUFA3, NDUFB10, NDUFB2, NDUFB4, NDUFB5, NDUFB6, NDUFB8, NDUFB9, NDUFC1, NDUFS5, NDUFS6, NDUFS7, NDUFS8, NDUFV3, NEAT1, NEDD8, NFE2L2, NIPSNAP3B,
NTS, NUTF2, OASL, OAT, OAZ1, OGDH, OST4, PARP12, PCBP1, PCNA, PDIA3, PEPD, PFN1, PGAM1, PGD, PGK1, PIGR, PLIN3, PNP, POMP, PPIA, PPP1CA, PPP1R14D, PRDX1, PRDX5,
PRR13, PSAP, PSENEN, PSMA3, PSMB10, PSMB4, PSMB5, PSMB7, PSMB8, PSMB9, PSME1, PSME2, PTGES3, PTMA, PTPRC, PYCARD, RAN, REG3A, RNF181, RNF5, RPL13A, RPL7A, RPLP2, RPN1, RPS27L,
S100A10, S100G, SACM1L, SDCBP, SDCBP2, SDHB, SEC14L2, SEC23A, SEC61B, SELENOF, SELENOT, SERP1, SH3BGRL3, SKP1, SLC27A4, SLC28A2, SLC34A2, SLC39A4, SLC40A1, SLC46A1, SLC51A, SMDT1, SMPDL3A, SNX3, SPINK4,
SPINT2, SPTSSA, STAP2, TAGLN, TALDO1, TAPBP, TFF1, TFF3, TIMM23, TM6SF2, TMA7, TMED2, TMSB10, TMSB4X, TOB1, TPI1, TPM1, TPM4, TRIM31, TSC22D1, TSPAN3, TUBA1A, TUBA1B, TUBA4A, UBD,
UGDH, UPP1, UQCR11, UQCRB, UQCRFS1, VAMP8, VASP, VCP, VIL1, XDH, YWHAE, YWHAH, ZG16, ZNHIT1

Experiment: PPARA KO MOUSE GSE6864 CREEDSID GENE 1372 DOWN
